TAK-901_AN3 CA
Homo sapiens, Harmonizome dataset Tahoe Therapeutics Tahoe 100M Perturbation Atlas

TAK-901 perturbation in AN3 CA cell line (Tahoe Therapeutics)

Set type: drug perturbation
Association: gene-drug perturbation associations by differential expression of gene following drug perturbation
Measurement: gene expression by RNA-seq

Increased expression (100):
VEGFA, TRIO, HNRNPC, NFAT5, TEAD1, HSP90AB1, JMJD1C, CRIM1, RPS6, HSP90AA1, VIM, EIF3A, MED13L, ZFAND3, LOC102724023, USP9X, ANKHD1, WDR43, RAB7A, ITGB1, MYOF, CTBP2, EEF2, KMT2E, MACF1,
DYRK1A, CSNK1A1, RPL37A, ARIH1, RPL31, SRRM2, RLF, TNFAIP3, BPTF, MKLN1, AFF4, RPS3, BIRC6, SENP6, RPS8, YWHAG, ANKRD12, RPS12, NAA15, YWHAE, TPT1, GPBP1, RPS23, PRRC2C, BRD4,
RACK1, IER3, QKI, MB21D2, PUM1, CDK6, YBX1, HMGA2, NIPBL, SAMD4A, PPP6R3, CDK13, HSPA9, EGFR, SETD2, FRMD6, FNDC3B, CCNL1, RAPGEF6, CLIP2, B3GALT1, ASH1L, SFPQ, DNAJC5, ANKRD11,
LRPPRC, ASXL1, HIVEP2, SON, EZR, RBM33, RBM39, EEF1A1, HMGA1, CRY1, ACSL3, FTH1, CAMK2D, RBM25, ANO6, SRRM1, IGF2BP2, ATP6V1H, ERBIN, NFYA, CCNY, RPS25, NOP58, SLC38A2, EIF3H

Decreased expression (100):
- MEST (mesoderm specific transcript)
- GAPDH (glyceraldehyde-3-phosphate dehydrogenase)
- MEOX2 (mesenchyme homeobox 2)
- RPLP1 (ribosomal protein lateral stalk subunit P1)
- PDE4D (phosphodiesterase 4D)
- COL1A2 (collagen type I alpha 2 chain)
- ARL6IP1 (ARL6 interacting reticulophagy regulator 1)
- TOP2A (DNA topoisomerase II alpha)
- GSE1 (Gse1 coiled-coil protein)
- IRF2BP2 (interferon regulatory factor 2 binding protein 2)
- HSPA5 (heat shock protein family A (Hsp70) member 5)
- ZFP36L1 (ZFP36 like 1 zinc finger CCCH-type)
- MT2A (metallothionein 2A)
- PJA2 (praja ring finger ubiquitin ligase 2)
- TUBB (tubulin beta class I)
- CENPF (centromere protein F)
- NUCKS1 (nuclear casein kinase and cyclin dependent kinase substrate 1)
- PRELID2 (PRELI domain containing 2)
- NFIA (nuclear factor I A)
- CCNI (cyclin I)
- FUT8 (fucosyltransferase 8)
- FBXL7 (F-box and leucine rich repeat protein 7)
- MIS18BP1 (MIS18 binding protein 1)
- PNRC1 (proline rich nuclear receptor coactivator 1)
- CKAP2 (cytoskeleton associated protein 2)
- TUT4 (terminal uridylyl transferase 4)
- SOX4 (SRY-box transcription factor 4)
- HSP90B1 (heat shock protein 90 beta family member 1)
- ACSL4 (acyl-CoA synthetase long chain family member 4)
- GNAS (GNAS complex locus)
- THSD4 (thrombospondin type 1 domain containing 4)
- ITGAV (integrin subunit alpha V)
- ITM2B (integral membrane protein 2B)
- AKR1C2 (aldo-keto reductase family 1 member C2)
- LMO4 (LIM domain only 4)
- PSIP1 (PC4 and SRSF1 interacting protein 1)
- IMMP2L (inner mitochondrial membrane peptidase subunit 2)
- HMGB1 (high mobility group box 1)
- WASF2 (WASP family member 2)
- MAP3K2 (mitogen-activated protein kinase kinase kinase 2)
- OGA (O-GlcNAcase)
- MORF4L2 (mortality factor 4 like 2)
- BCKDHB (branched chain keto acid dehydrogenase E1 subunit beta)
- SEMA6A (semaphorin 6A)
- FANCI (FA complementation group I)
- KANTR (KANTR integral membrane protein)
- MT1X (metallothionein 1X)
- NR2F2 (nuclear receptor subfamily 2 group F member 2)
- SMC4 (structural maintenance of chromosomes 4)
- CENPP (centromere protein P)
- RFC3 (replication factor C subunit 3)
- RPLP0 (ribosomal protein lateral stalk subunit P0)
- PRKN (parkin RBR E3 ubiquitin protein ligase)
- CCDC14 (coiled-coil domain containing 14)
- KNL1 (kinetochore scaffold 1)
- R3HDM1 (R3H domain containing 1)
- FER (FER tyrosine kinase)
- TMPO (thymopoietin)
- CDK19 (cyclin dependent kinase 19)
- RAD21 (RAD21 cohesin complex component)
- DNAJC1 (DnaJ heat shock protein family (Hsp40) member C1)
- RSRC1 (arginine and serine rich coiled-coil 1)
- CANX (calnexin)
- FADS2 (fatty acid desaturase 2)
- LOC112694756 (uncharaterized LOC112694756)
- PCM1 (pericentriolar material 1)
- TFDP2 (transcription factor Dp-2)
- CBX3 (chromobox 3)
- NUSAP1 (nucleolar and spindle associated protein 1)
- TIMP1 (TIMP metallopeptidase inhibitor 1)
- TTK (TTK protein kinase)
- BCAS3 (BCAS3 microtubule associated cell migration factor)
- SERINC3 (serine incorporator 3)
- HINT1 (histidine triad nucleotide binding protein 1)
- GSTP1 (glutathione S-transferase pi 1)
- PEG10 (paternally expressed 10)
- CD70 (CD70 molecule)
- TUBA1B (tubulin alpha 1b)
- NHLRC2 (NHL repeat containing 2)
- ZC3H6 (zinc finger CCCH-type containing 6)
- ETV1 (ETS variant transcription factor 1)
- MTX2 (metaxin 2)
- ACTR2 (actin related protein 2)
- SPIDR (scaffold protein involved in DNA repair)
- DEPDC1 (DEP domain containing 1)
- EYA1 (EYA transcriptional coactivator and phosphatase 1)
- PHIP (PHIP subunit of CUL4-Ring ligase complex)
- MARCKS (myristoylated alanine rich protein kinase C substrate)
- NUCB2 (nucleobindin 2)
- WDPCP (WD repeat containing planar cell polarity effector)
- CEP57L1 (centrosomal protein 57 like 1)
- PDIA4 (protein disulfide isomerase family A member 4)
- ZNF680 (zinc finger protein 680)
- AKR1C1 (aldo-keto reductase family 1 member C1)
- SLC25A36 (solute carrier family 25 member 36)
- USP3 (ubiquitin specific peptidase 3)
- HOOK3 (hook microtubule tethering protein 3)
- CDCA2 (cell division cycle associated 2)
- RHOBTB3 (Rho related BTB domain containing 3)
- LPGAT1 (lysophosphatidylglycerol acyltransferase 1)
